Gene set: Phenobarbital-80 mg/kg in Water-Rat-Liver-1d
Species: Rattus norvegicus
Database: Enrichr library DrugMatrix
Set type: genes differentially expressed in rat or human cells and tissues after a compound
Resource: https://ntp.niehs.nih.gov/drugmatrix/

Up-regulated or higher (315):
Snrpel1, Slc27a2, Cnih4, Psmb9, Swi5, Stmn1, Gjb1, Nop10, Ndufaf8, Fyttd1, Hpn, Slc10a1, Cyp3a9, Tcp1, Mst1, Irf9, Ppp4r3a, Ebpl, Prph, Vps51, Utrn, Rpl29, Cxcl9, Crot, Hnrnpf,
Lamp2, Me1, Cdc42, Srd5a1, Cyp2c22, Pdia3, Thada, Slpi, Gfm1, Insig2, Plaat3, Fmo5, Faap24, Rpl10, Rhoa, Sod1, Tmed2, Rps3a, Popdc2, Gckr, Acsl5, Npm1, Chst10, Pdcd2, Cbr4,
Nedd8, Mrpl18, Mrpl28, Fads1, Dpyd, Pdcd6ip, Vmp1, Srsf5, Hmgb1, RGD1309362, Gstt3, Casp7, Papss1, Snx3, Perp, P2ry2, Hnrnpa1, Rcl1, Ctsc, Sdhd, Gdi2, Gtf2h5, Tat, Ndfip1, Rnaset2,
Arf4, Mrpl41, Ndufb10, Gsta2, Echs1, UGT1A6, Rab5if, Havcr1, Phpt1, Osgin1, Rdh11, Hibadh, Gtf2b, Rps17, Psmb3, Nae1, Alad, Dhtkd1, Kynu, Dusp2, P4hb, Ctsl, Txndc12, Cstb, Sc5d,
Clu, Adtrp, Lsr, Camk1, Rpsa, Tacr1, Capn15, Uso1, Nsdhl, Dram2, Canx, Id3, Psma1, Akr1d1, Hsd17b2, Csrp1, Arf5, Dapk1, Vkorc1, Pdia4, Eci3, Rnase4, Hsbp1, Tpsb2, Prdx2,
Comt, Tfg, Sert1, Atp5po, Rpl32, Napa, Prodh2, Pabir1, Cox5a, Mgst1, Avpr1a, Apoa1, Cd1d1, Adh4, Nfe2l2, Serpina3m, Gstm1, Gsta3, Ephx2, Ddc, Rab11a, Apoa2, Rpl10a, Pfdn1, Prps1, Inhbe,
Atp5pb, RT1-Da, C10h5orf15, SULT1C1, Psmb10, Sub1, Sult2a1, Npc2, S100a4, Dynll1, Prlr, Acsl1, Maob, RGD1561181, Serpind1, Bcap31, Akap4, Orm1, Gclc, Fgb, Akr1c14, Tm4sf4, Dnajc3, Cox7b, Slc19a2,
Hal, Clcn1, Hadh, Mmp2, Dstn, Selenop, Hacd2, Hoga1, Grpel1, Cxcl12, Lactb2, Ldha, Asxl1, Selenow, Nptxr, Pon1, Nme1, Fth1, Tram1, Rnls, Hsd17b10, Ephx1, Otc, Prdx4, Pld2,
Mrpl9, Bckdhb, Uqcrh, Ccdc80, Tnf, Eef1b2, Anp32a, Gnpnat1, Timm23, RGD1565157, Pecr, Atp5mc2, Icam1, Ctss, Selenof, Hsd17b6, Ybx3, Fabp2, Depp1, Ctsd, Pgk1, Tbce, Eif2s2, Ugt2b15, Ccl6,
Slc25a3, Adh1c, Fbp1, Psmb4, RGD1564906, Fkbp1a, Calm3, Rbp1, Scn4a, Hprt1, Slco1a1, Cth, Rack1, Tnfrsf9, Ca5a, Tmed7, Slc38a3, Amacr, Ebp, Snw1, Ces1c, Psmb7, Fgf2, Dusp7, Alas2,
Rps6, Sec11a, Ybx1, Cyp3a23-3a1, Tmem256, Hp, Akr7a3, Plin3, Rpl35a, Clec4f, Clta, Mgat3, Cyp2c11, Pcca, Il1rap, Cdk1, Zfand6, Calm2, Rpl12, St3gal6, Atp5f1c, Cyb5a, Nlgn2, Cd36, Rps8,
Psma6, Tuba1b, Cept1, Hsd17b12, Timcc, Cyp2c6, Hmga2, Fah, Glod5, Rab38, Nqo1, Hspe1, Pnp, Ranbp1, Eif5, Ran, Adora3, C4bpb, Banf1, Cdh1, Cpq, Tmem14c, Rcbtb2, Apcs, Hmgb2,
Mrpl15, Tubb5, Vdac3, Abcc2, Hmgcs1, RGD1565889, Timm10, Serpina10, Psma5, Gabarap, Pgrmc1, Pgam1, C18h18orf32, Rnh1

Down-regulated or lower (285):
Pitpnb, Sdf4, Acy1, Uqcrc2, Lhpp, Esd, Stac3, Arl8b, Mpc1, Dnpep, Rdh7, Atp5f1d, Pemt, Ftcd, Tfrc, Slco2b1, Serpina3c, Ndufb11, Cela1, Mrps9, Tpt1, Ibsp, Exosc5, Trnt1, Gbe1,
Sult1e1, Nfatc4, Acadvl, Gck, Shmt2, Serf2, Pah, Fam98a, Hspa5, Rrp7a, Gars1, Eif4g2, Cops9, A2m, Hmgn1, Nipsnap1, Acaa2, Ldhal1, Cdv3l1, Mrps35, Idi1, Shfl, Map2k5, F10, Fasn,
Stap2, Fmo1, Dusp3, Etf1, Cyp7a1, Rpl39, Cycs, Lcat, As3mt, Ubl3, Vegfa, Plbd2, Pklr, Stard10, Hrg, G6pc1, Fbxo9, Vtn, Dio1, Nupr1, Carhsp1, Cp, Ugdh, Apoe, Lypla1,
Trap1, Ctsf, Slc37a4, Aldh6a1, Isca2, Cdo1, HSD3B, Serpina11, Serpina3n, Hspa8, Dusp11, Cyp4f6, Nomo1, Ceacam9, Tsc22d1, Eef2, Xpo7, Mat1a, Decr1, Smpd1, Yipf1, Macrod1, Dcxr, Dlc1, Manf,
Ndufb7, Cdipt, Pacc1, LOC120101643, Ppa1, Cul3, Clk4, Pigr, Sar1b, Mrps5, Tmem176a, Pfkfb1, Psme1, Serpini2, Bola1, Pmpca, Atp6ap2, Ttn, Kctd6, Nrep, Rpl23, Itih3, Pxmp4, Fabp7, Cd74,
Acat1, Ghdc, Msrb1, Mogs, Sparc, Gnmt, Tmem150a, Nme2, Tsku, Gc, Creld2, Fcgrt, Ca3, Rarres2, Katnbl1, Stt3b, Tmem223, Mvk, Urah, Slc25a30, Rdh16, Slc66a2, Mpnd, Akr1a1, Timm13,
Acp2, Hao2, C9, G3bp2, Bsg, Asic3, Acsl4, Lyplal1, Nr1h4, Dhrs1, Abi1, Lamtor2, Lrp1, Alb, Nop9, Wbp2, Cisd3, Pmvk, Cisd1, Acly, Mbl1, Apoa5, Cdc50a, Fetub, Sts,
Marchf6, Nap1l4, Cyp3a18, Prkd3, Hacl1, Prodh1, Ndufa3, Ndufb8, LOC679725, Rpl18, Atp5mc3, Nudt4, Zfp36l1, Ahcy, Rps11, Ethe1, Aldh3a2, Nr1h3, Cpb2, Tbca, Mif, Itpa, Ppp1r3c, Tgm2, Ccdc47,
Rnf19a, Serping1, Klf9, Ang, Gda, Arhgef19, Ndufa5, Acox2, Ttc13, Crym, Degs1, Tst, Rbis, Cideb, Pcbp1, Csad, Fabp1, Nipsnap3a, Copb2, Glul, Itih4, Cops6, Gamt, Retsat, Emc10,
Cyp2e1, Wfdc2, Slc22a18, Ei24, Wbp1l, Cd302, Nrbp2, Spp2, Rpl6, Tmem205, Usp38, Pgap6, Abhd8, Cyp1a2, Nr0b2, Rab29, Baat, Nnt, Upb1, G0s2, Scp2, Pdia5, C5h1orf210, Nit1, Plau,
Ammecr1l, Vamp4, Sdhb, Slc38a2, Agxt2, Churc1, Pck1, Ndufs7, Nfib, Sumo3, Diaph1, Gspt1, Slc40a1, Ncln, C13h1orf115, Zfp644, Azgp1, Ccz1, Mtarc2, Tmed9, Asgr1, Abcb11, Cops4, Ivns1abp, Grhpr,
Cmbl, Tln2, Herpud1, Cpn1, Fbxw5, C2, Cmtr1, Khk, Immt, Mgat4b
